Organism: Homo sapiens
Source: PTMsigDB
Category: sites that change under a treatment, curated by PhosphoSitePlus

Proteins with sites that go up (18):
- ADRB2 (adrenoceptor beta 2): S262 up; PMID 14722251, 24690384
- AKT1 (AKT serine/threonine kinase 1): S473 up; PMID 16428343, 18728186
- ATF1 (activating transcription factor 1): S63 up; PMID 17301150, 18086876, 8887554, 9687510
- CCND3 (cyclin D3): T283 up; PMID 15252116, 16331257
- CFTR (CF transmembrane conductance regulator): S700 up; S737 up; PMID 1377674, 19328185, 26079370
- CREB1 (cAMP responsive element binding protein 1): S133 up; PMID 17301150, 7876182, 15454081, 15073527, 17426037, 8887554 and 8 more
- FXYD1 (FXYD domain containing ion transport regulator 1): S88 up; PMID 15621037, 16943195
- GSK3A (glycogen synthase kinase 3 alpha): S21 up; PMID 16476742, 11035810, 15950778
- GSK3B (glycogen synthase kinase 3 beta): S9 up; PMID 11035810, 15950778, 12167628
- ITPR3 (inositol 1,4,5-trisphosphate receptor type 3): S934 up; PMID 16107208, 17257671
- LASP1 (LIM and SH3 protein 1): S146 up; PMID 12571245, 26061439
- LCP1 (lymphocyte cytosolic protein 1): S5 up; PMID 10446213, 16636079
- MAPK1 (mitogen-activated protein kinase 1): T185 up; Y187 up; PMID 12391272, 10940302, 12221082, 17634416
- MAPK3 (mitogen-activated protein kinase 3): T202 up; Y204 up; PMID 12391272, 12138104, 10940302, 12221082, 17634416
- PDE3A (phosphodiesterase 3A): S312 up; PMID 16153182, 19261611
- RAF1 (Raf-1 proto-oncogene, serine/threonine kinase): S43 up; PMID 11971957, 10862777
- RGS18 (regulator of G protein signaling 18): S216 up; PMID 24244663, 22234696
- VASP (vasodilator stimulated phosphoprotein): S157 up; S239 up; PMID 17082196, 11919161, 10922374, 21423205, 23611601, 25759389 and 2 more

Signature: FORSKOLIN
